Organism: Mus musculus
Source: Enrichr library HDSigDB Mouse 2021
Set type: gene signatures collected for Huntington's disease research
Resource: https://www.hdinhd.org/

Genes (758):
Trappc4 Ik Ppp1r18 Hspbp1 Inpp4a Atad3a Entpd2 Tfcp2l1 Slc6a13 Esyt1 Frzb Slc44a4 Arhgdib Igf2bp2 Etv4 Elf3 Samd10 Tead4 Rxra P2rx7 Nr1i3 Renbp Ifna14 Psat1 Gdf9
Smc3 Timm9 Pcna Surf4 Gcsh Ank1 Zrsr2-ps1 Igdcc3 Timp3 Rbm10 Phlda1 Ptgdr2 Tigd5 Saal1 Gpx2 Gns B4galt1 Lhb Hmox1 Soat2 Wt1 Ezh1 Krt32 Trpc4ap Traf4
Ntan1 Prelid3b Podxl Klf17 F7 Rtcb Col26a1 Gcdh Naa15 Pklr Glyr1 Psmg2 Nppa Med27 Chpt1 Dnm2 Atg2a Ebf3 Umps Slc10a6 Cyp4b1 Nudcd3 Oc90 Bcap29 Cdr2
Edem2 Bad Foxk1 Ung Degs2 Commd1 Traf5 Esrrb Hmgcs2 Coq9 Dhrsx Ubl4a Ctdp1 Cavin2 Eln Lat Tcf7l2 Tmem168 Tead3 Mtf2 Hp Cd4 Nucleolin Cox8c Ctnnd1
Strbp Csf3 Ccr6 Lrwd1 Ccnb2 Chkb Mef2b Me1 Lcn2 Pcsk5 Ghrhr Vamp3 Pold2 Trim47 Rbms1 Lonp2 Llgl1 Efhd2 Pla2g10 Usp25 Plcg1 S100a3 Tagln2 Fut8 Mc5r
Nfatc2 Hpf1 Itk Api5 Pepd Upp1 Mgat1 Ctf1 Cdo1 Thyn1 Tmem9b Map4k1 Sumf1 Dync1i1 Smad2 Col1a1 Anxa1 Snhg5 Cldnd1 Ephx1 Cib1 Htr5a Sars2 P2rx1 Hoxb8
Cop1 Htr4 Hrh2 Jchain Rcbtb1 Got2 Klc4 Cbfb Dbnl Src Clcnkb Usf1 Sack1h Gnrh1 Acads Jak3 Pfkp H6pd Polr3k Rasl11b Pml Fignl1 Fam89b Gal Pnkd
Aldh3a1 Coch Zfp90 Ctnnbip1 Tgfb1i1 Slc2a8 Rabepk Gemin5 Sprr2d Dnttip2 Rgs3 Krt4 Rsph1 Sprr1b Pfdn5 Rap2a Slpi Dolpp1 Sh3gl3 Araf Mif4gd Cckbr Zcrb1 Pik3c3 Rmdn3
Tpd52l1 Ppp6r3 Plekhh1 Hmox2 Snx13 Foxm1 Trpm1 Stk40 Slc6a4 Fbxo8 Ankrd13c Map3k6 Cela2a Crhr2 Klf2 Actr10 Seh1l Nos3 Timm17a Tpsb2 Icmt Col11a2 Cga Dda1 Adprm
Mc3r Tpp2 Eif3f Bmp7 Rrm1 Cab39 Zbtb48 Ldah Acvrl1 Pmpcb Hcn3 Hoxb1 B3galnt2 Tlk2 Adsl Ift70a2 Gkap1 Map3k7 Frmd8 Rhoc Dazap1 Samd4b Elp2 S1pr3 Snx1
Aloxe3 Stk24 Emp3 Hrc Perp Adi1 Timm17b Sub1 Trim3 Ercc1 Smim20 B3galnt1 Dmpk Slu7 Vps41 Slc6a3 Cytip Elac2 Sdc1 Gpn2 Slc6a2 Lta Zdhhc3 Cyb5b Arl4c
Ndufc2 Spry4 Nkx1-2 Tcap Hoxa4 Sdhaf2 Cpsf3 Lgmn Fdxr Rac2 Adam5 Cxcr3 Slc25a1 Dhh Pde6g Kcnd1 Egf Csrp1 Plxna3 Unc13b Vps16 Inmt Cyp2s1 Gata2 Cfap20
Galr3 Ddx56 Tuba8 Eif5b Gnb5 Tsr3 Pvt1 Apoa2 Nt5dc3 Cilp2 Pdcd6 Gtpbp1 Hif3a Hpcal4 Psmg3 Dpysl2 Tspo Pla2g7 Rprd1b Krt2 Sox13 Slc25a14 Dnpep Xrcc5 Rhpn2
Cd14 Pds5a Glod4 Mtcp1 Pigt Mrpl48 Pou2f3 Cox18 Cdca3 Vdac1 Efna3 Gltp Gpsm3 Grem2 Ccnf Gtf3a Luc7l Fam50a Rps6kc1 Foxh1 Man1b1 Cdh3 Snx9 Igf1 Actg2
Ube2a Arl10 Htt Snorc Rab3a Rit2 Ablim1 Hpd Nap1l4 Dusp2 Nomo1 Lhx1 Gpx1 Rpa1 Cmtm7 Igsf10 Polr2a Csnk2b Sdha Cxxc1 Mecp2 Ddr2 Inpp5d Dnajb13 Htr2c
Ikzf4 Trmt2a Fgf4 Fshr Relb Tle1 Dhx15 Gpr27 Stom Fpgs Entpd7 Bckdhb Dpm2 Zbtb12 Slc38a5 Phf1 Acadl Hs3st1 Exosc5 Rhd Apln Acan Tmed1 Erlin1 Dnah8
Hps1 Alg3 Gja5 Tbxas1 Emc8 Kmt5c Col9a1 Miip Krt10 Serpina10 Slc4a1 Foxl1 Pno1 Esr1 Chmp2b Shbg Phkb Prkg2 Dcun1d5 Prrc2a Mrps22 Sfxn2 Ptpn2 Atf6b Pabpc4
Mocs1 H2az1 Msmo1 Il9 Alk Dipk2a Pla2g2c Npepl1 Ptp4a2 Rab25 Gm5414 Lef1 Dazap2 Hibadh Mocs2 Nr5a1 Htra2 Slc23a3 Dcaf13 Rela Ctsz Agrp Praf2 Gnl1 Il27ra
Cebpg Ppy Crb3 Ncbp2 Map4k2 Eya1 Mfn1 Eif2a Sdcbp Rnf26 Acr Col6a3 Hck Chd1l Tmem68 Rtf2 Lhpp Nudt9 Lap3 Tacstd2 Snrpb Eif4h Maip1 Ifit2 Ppp4r2
Ltk Bpgm Immt Tub Gypa Tfr2 Agap2 Tert S100b Hspa14 Shkbp1 Nolc1 Septin9 Hnf1a Hacl2 Mybph Pim1 Rpia Rrs1 Dhps Itgb7 Lamc2 Polr2e Sct Commd9
Lsp1 Hgs Tbl3 Smpdl3a Scnm1 Fzd3 Itga3 Batf3 Plac1 Fam3a Tspan31 Kin Grpel1 Canx Rrn3 Pon2 Ddx1 Eif2s1 Rai1 Dpep3 Atg5 Tm7sf2 Naa80 Htr1b Arid2
Dhx32 Zc3h3 Tm9sf1 Myog Srcap Pds5b Atf3 Rbmxl1 Hsf4 Ralb Rrm2 Atoh1 Clcn7 Pa2g4 Pnpla2 Ihh Mrpl3 Slc9a1 Slc39a9 Ubxn11 Tmem38b Svil Dusp16 Riok1 Casq1
Ccrl2 Tbx2 Rdh5 Ppihl Fzd6 Cdkn2c Dbt Tmem191 Tnfrsf11a Gpr12 Nme6 Ghrh Arl6 Plk1 Cops5 Adora2a Gstt2 Cyp2e1 P4ha2 Ankrd2 Gpat4 Nde1 Senp6 Midn Tfrc
Pex7 Flt3 Gprasp1 Col1a2 Smim14 Runx2 Ndufa10 Nsg1 Mia2 Rab28 Gcgr Rbm38 Dapk2 Etfa Slc66a2 Sit1 Itga7 Cnot3 Atp4a Foxo4 C1galt1c1 Bmpr1a Arpc5l Llph Tcf3
Inhbc Ptprcap Pts Krt84 Elf4 Ap4s1 Arl3 Idh3g Mdh1 Thumpd1 Ddx24 Mrps26 Sox3 Usp3 Srgn Aktip Mc1r Mknk2 Suclg1 Uba7 Pdk3 Lgals2 Dtd2 Nono Exosc8
Slc8a1 Akr1b7 Chrnb2 Plk3 Anapc4 Cnih1 Aimp1 Copg1 Jmjd8 Lamtor3 Slc34a1 Decr1 Lmo2 Rbks Bdkrb1 Cybc1 Hspb2 Cdan1 H3c13 Psmb7 Plp2 Ido1 Ccna2 Fbln1 Gpr50
Galm Pspn Htr7 Krt5 Tspan9 Spib Hoxb6 Tnfaip2 Arhgef3 Phf7 Cps1 Rnf181 Dlk1 Gamt Tab2 Hivep3 Mybpc3 Mxd3 Phyh Pitx1 Cdc20 Cipc Syk Snta1 Inpp1
Cdh1 Trgv7 Zan Hsd17b4 Myod1 Spi1 Atp13a2 Tinagl1 Stat5a Ift88 Lrrc23 Hspg2 Ppat Parp8 Larp7-ps Tsr1 Cenpa Bmp4 Lrig1 Creb3l1 Snai2 Ptcd3 Shmt2 Mrps10 Art5
Tsfm Krt86 Mlx Atp6v1g1 Vrk1 Sh3bgrl3 Polr1b Dyrk1b Ltbp3 Cdc25a S100a14 Ppl Rnf13 Timp1 Hoxc8 Tpm3 Pole4 Timeless Pcid2 Mapk12 Bag2 Stat3 Rrp9 Eif3m Hcrt
Tmed8 Uchl5 Drd2 Traf2 Pnmt Atp6v0e2 Col4a2 Sox4 Sstr4 Ccdc86 C2cd2 Etfdh Polm Yipf3 Aopep Ergic2 Col5a1 Idh3b Nop56 Ltbp2 Cdkl2 Edn1 Kcnn4 Amacr Gata4
Map2k2 Slc22a12 Tex2 Sin3a Muc13 Wdr20 Utp20 Ube2l3

Gene set: Coexpressed Gene Module M15 From Mouse Brain PMID20616000
Study: PMID:20616000
